BRD-K72726508_-666_MCF7_24.0_h_10.0_um
Homo sapiens, Harmonizome dataset LINCS L1000 CMAP Signatures of Differentially Expressed Genes for Small Molecules

Set type: small molecule perturbation
Association: gene-small molecule associations by differential expression of gene following small molecule perturbation
Measurement: gene expression by L1000 assay

Increased expression (22):
1060P11.3 ABCC3 AKR1B10 ALDH3A1 CIB1 CXCL8 CYP1A1 DDIT4 DSE EPHX1 HMOX1 HOXA5 PGD PIK3R3 PPARG PYGL RAP1GAP SLC2A6 SMAD3 TGFBI TIPARP TSKU

Decreased expression (13):
CCND2, SCGB2A1, REEP1, FGFR3, ZWINT, PEG3, MUC1, CA2, TOX3, ITGA6, DLK1, PRSS23, PTGER4
